Procainamide
Homo sapiens, Enrichr library LINCS L1000 Chem Pert Consensus Sigs

Set type: genes differentially expressed after treatment with a drug or compound
Resource: https://maayanlab.cloud/sigcom-lincs/#/Download

Up-regulated or higher (246):
ACAT2, ACTA2, ADAMDEC1, ADD3, ADIRF, AKAP12, AKAP7, ALDH1A3, APBB2, APOBEC3G, APOC2, ARAP2, ARHGAP15, ARHGAP29, ARHGDIB, ARL6IP1, ASCL1, ATRAID, AZGP1, B3GALNT1, BAMBI, BEX1, BMP6, CCL19, CCL5,
CCNA2, CD2, CD3D, CD3E, CD8A, CD96, CDH3, CFD, CHI3L2, CHPT1, CLDN5, CLIC4, CLU, CNN3, COCH, COG7, COL1A2, COL6A3, CORO1A, CPA3, CPVL, CRIP1, CST3, CST7, CSTA,
CTSW, CX3CR1, CXCL12, CYCS, DCK, DEPP1, DHRS2, DIRAS3, DLK1, DNM1L, DOK5, DPYSL2, DRC9, E2F2, EDEM3, EEF1AKMT3, EFHD1, EGLN1, ERG, FABP7, FAM162A, FAM171A1, FGFR3, FRZB, G3BP1,
GABRP, GALNT1, GAP43, GATM, GCH1, GIMAP4, GIMAP6, GLDC, GNG11, GNLY, GOLT1B, GPM6B, GRB7, GRK5, GTF2H5, GTPBP8, GZMA, GZMH, HAT1, HERC5, HILPDA, HIPK3, HIVEP2, HLA-DQA1, HMGN4,
HS3ST1, HTR2B, IARS2, ICAM2, ID4, IFI6, IGFBP2, IGFBP4, IKZF1, IL13RA2, IL7R, IRX5, ITK, ITM2A, KLRK1, KRAS, KRT13, KRT19, LAMP3, LCK, LGALS1, LHFPL6, LMO4, LPAR1, LTF,
LY86, LYZ, MAD2L1, MAGEH1, MAL, MAMLD1, MANSC1, MAPKAPK5, MBP, MDK, METRN, MGP, MRPS16, MXRA7, MYB, MYBL1, MYLK, MYO5C, NEBL, NIP7, NKG7, NR2F1, NR3C1, NRN1, NTRK2,
NTS, NUP85, NUSAP1, PADI2, PBK, PBX1, PCOLCE2, PDGFD, PDGFRA, PEG3, PELI2, PHLDA1, PITPNC1, PLAC8, PLAT, PLBD1, PLP1, PLSCR4, PMP22, PNMA2, PRF1, PRKCA, PRKCH, PRKD3, PSPH,
PTGDS, PTX3, QKI, RAPGEF5, RASGRP1, RASSF2, RBP1, RCAN1, RELB, RGS5, RNASET2, RNF167, ROBO1, RRM2, S100A7, S100B, S100P, SAP30, SATB1, SCRG1, SEC61G, SERPINA3, SERPINB6, SERPINE2, SFRP1,
SIAH2, SLC1A1, SLC5A6, SNX11, SOX10, SPAG4, SPARC, SPRY2, SRC, SRGN, SSBP2, ST3GAL6, STAR, TAGLN, TARP, TBXA2R, TCEAL9, TEX30, TF, TGFBR3, THBS1, TLR4, TLR5, TM4SF1, TMEM100,
TMEM14A, TMEM38B, TNFAIP2, TOP2A, TSPYL5, TTK, TUBB2A, UCHL1, UPK1A, USP7, VCAM1, VCAN, VWF, WDR43, WSB2, WT1, XCL1, XYLT1, ZEB2, ZSCAN18, ZWILCH

Down-regulated or lower (244):
GNAI1, EDRF1, DGCR2, CUX1, APBB3, GPNMB, OXA1L, NVL, UBE4A, PANK2, MRPS15, INHBB, GNAS, NRIP1, IRS1, MET, KRT7, MLLT11, MXRA5, GRHPR, EGR2, APEX1, AKR1C1, SFTPB, ACTC1,
DEGS1, RPS4Y1, SHTN1, TGFBI, PCNA, TNNC1, CCNL1, FTH1, PER3, ADH5, MPHOSPH8, TMEM243, SDHA, PPP3CA, WDR13, GRB14, PPL, BRD4, EIF3A, TKT, UGT2B17, RAPGEF2, ARNT2, SGK1, PNN,
JCHAIN, PERP, LIMA1, SCGB2A1, DHRS1, RREB1, SLIT2, ASPH, DSP, NCOA6, GADD45A, COL7A1, L1CAM, EXT1, INHBA, GOLIM4, ZC3H12A, TTC3, HABP2, RTN1, BCAR3, GRAMD4, LAMC2, KYNU, MEST,
LY6E, EEF1D, THOC2, ACAD8, CDC25B, CSTF2T, CPSF1, MICU2, ORC1, CAMSAP2, SCRIB, TTN, CTSA, EGR1, TNFRSF10B, BTG2, CD40, KRT14, VDR, ACKR3, CDA, SLC25A6, INPPL1, KLF6, ARMCX3,
ANXA3, GRINA, SPP2, TPP1, CDKN1A, MCL1, AQP3, DDX3X, DUSP2, GNA15, STAT6, SLC20A1, LRRFIP1, CPS1, ANGPTL2, GPAA1, ADO, MLLT3, LAMB3, MGLL, PLK2, LAMP5, MAP7D1, CXCL2, RERE,
WFDC2, ITIH1, SLPI, FAP, OSBPL3, ACSL1, PFKM, PXDN, IGF1, SLC34A2, HNRNPA1, SMC1A, CCNI, EXPH5, CD44, NCOR2, SPOCK1, DNAJA3, STXBP2, GAPDH, USP3, NUDT9, SELENBP1, CD55, DDX17,
HSPA6, FBLN1, RBFOX1, FZD5, GDF15, TACC2, FAM13A, PARP4, BCAP31, SIL1, STUB1, CIAO3, REEP1, SH3BP4, ZNF281, SLC4A4, HSPA9, NNMT, RRBP1, DDX21, SEMA3C, AKR1C3, ARHGAP32, CA12, SLC25A14,
PUF60, SRD5A1, CHD4, NFIC, PSMB5, SEMA3F, PLXNB2, AVPI1, OGT, GABRE, PRSS21, ARHGAP44, MUC4, NKX2-1, FAM50A, RRAGC, MAVS, SLC30A1, TRAPPC3, YBX1, TRIB3, PPP1R15A, HEY1, KRT17, G0S2,
STAM, SPON2, HOMER2, NOTCH1, EEF2, PCGF3, CLC, C4BPA, AHNAK2, GOLM1, GLA, RNF24, WNK1, NAV2, SH3BGRL, NR4A2, WBP4, CD163, ATF3, PLEC, PMEPA1, SFTPA2, AKR1C2, KCTD14, IER5,
SIK1, PMM2, FOSB, CELSR1, DHRS7, SETBP1, FBXO28, MAF, AKR1A1, CCL18, SS18L1, CELF1, RTN2, FGF9, SERPINB5, RAB11FIP2, KIAA0930, NXN, TIAM1
